CPC006 SKMEL28 6H-bo2 (inhibits rad51)-40.0
Homo sapiens, Enrichr library LINCS L1000 Chem Pert

Set type: genes differentially expressed after treatment with a drug or compound
Resource: https://clue.io/

Up-regulated or higher (90):
ADGRE5, ALG8, APOE, AQP1, ATP6V1E1, AURKA, B4GALT7, BDH2, BIN3-IT1, CAPG, CDH3, CHRNA5, CLIP1, CNOT6, COL10A1, COL11A1, COL16A1, CORO1A, CYB561, DICER1, DMWD, DPY19L2P2, DRD1, DTNA, EAF2,
ENDOU, EPS8, FGFR4, GRK6, HAVCR1, HBB, HMBS, HNRNPH2, HSP90B1, HSPG2, HSPH1, HUNK, HUS1, IFNGR1, IGFBP1, IGFBP2, IGHM, IL17RC, IL27RA, IPO7, ITGA4, JMJD7, KCNA10, KCNA2, KNL1,
KRT5, LOC220594, LONP2, LONRF3, LOXL2, MAGI1, MAP2K2, MAP7D1, MEIS3P1, MELK, MTCL1, MTMR7, NCR3, NPAS2, NPBWR2, NREP, NSUN6, NT5C, PCLAF, PDIA6, PHC1, PHGDH, PLEKHH3, PRB1, PROM1,
PSMD10, PTK2B, PUF60, RAB2A, RASGRP2, RIPOR1, TAFAZZIN, TBC1D1, TJAP1, TRIB3, UBAP2L, UTP14A, ZNF586, ZNF83, ZWINT

Down-regulated or lower (74):
- ACTB (actin beta)
- ADAR (adenosine deaminase RNA specific)
- AICDA (activation induced cytidine deaminase)
- AKR7A2 (aldo-keto reductase family 7 member A2)
- AP1M2 (adaptor related protein complex 1 subunit mu 2)
- ASGR2 (asialoglycoprotein receptor 2)
- ASMT (acetylserotonin O-methyltransferase)
- ATP6V0C (ATPase H+ transporting V0 subunit c)
- ATXN7L1 (ataxin 7 like 1)
- BABAM2 (BRISC and BRCA1 A complex member 2)
- BAHD1 (bromo adjacent homology domain containing 1)
- BAZ2A (bromodomain adjacent to zinc finger domain 2A)
- BLNK (B cell linker)
- BLOC1S1 (biogenesis of lysosomal organelles complex 1 subunit 1)
- BMP7 (bone morphogenetic protein 7)
- BRCA2 (BRCA2 DNA repair associated)
- CA4 (carbonic anhydrase 4)
- CCDC33 (coiled-coil domain containing 33)
- CD55 (CD55 molecule (Cromer blood group))
- CDKN1C (cyclin dependent kinase inhibitor 1C)
- CEP135 (centrosomal protein 135)
- CETN2 (centrin 2)
- CHRD (chordin)
- CIB2 (calcium and integrin binding family member 2)
- CLPTM1 (CLPTM1 regulator of GABA type A receptor forward trafficking)
- DAXX (death domain associated protein)
- DCAF8 (DDB1 and CUL4 associated factor 8)
- DNAH3 (dynein axonemal heavy chain 3)
- DOCK6 (dedicator of cytokinesis 6)
- DUSP4 (dual specificity phosphatase 4)
- EPAS1 (endothelial PAS domain protein 1)
- EPB41L1 (erythrocyte membrane protein band 4.1 like 1)
- FAM234B (family with sequence similarity 234 member B)
- FBXW4P1 (F-box and WD repeat domain containing 4 pseudogene 1)
- FPGS (folylpolyglutamate synthase)
- FZD1 (frizzled class receptor 1)
- GLRX (glutaredoxin)
- GOLPH3 (golgi phosphoprotein 3)
- GTF2E2 (general transcription factor IIE subunit 2)
- GUF1 (GTP binding elongation factor GUF1)
- GYG2 (glycogenin 2)
- GYPA (glycophorin A (MNS blood group))
- HDAC6 (histone deacetylase 6)
- HESX1 (HESX homeobox 1)
- HLA-DRA (major histocompatibility complex, class II, DR alpha)
- IDE (insulin degrading enzyme)
- IFNA2 (interferon alpha 2)
- KCNJ12 (potassium inwardly rectifying channel subfamily J member 12)
- KCNQ1 (potassium voltage-gated channel subfamily Q member 1)
- KCTD5 (potassium channel tetramerization domain containing 5)
- LSM14A (LSM14A mRNA processing body assembly factor)
- OXCT1 (3-oxoacid CoA-transferase 1)
- PDS5B (PDS5 cohesin associated factor B)
- PTPRK (protein tyrosine phosphatase receptor type K)
- PYCR1 (pyrroline-5-carboxylate reductase 1)
- RAB27A (RAB27A, member RAS oncogene family)
- REX1BD (required for excision 1-B domain containing)
- SNTB2 (syntrophin beta 2)
- STAT5B (signal transducer and activator of transcription 5B)
- TBC1D31 (TBC1 domain family member 31)
- TERF2IP (TERF2 interacting protein)
- TGM1 (transglutaminase 1)
- TGM2 (transglutaminase 2)
- TMEM230 (transmembrane protein 230)
- USP22 (ubiquitin specific peptidase 22)
- VIPAS39 (VPS33B interacting protein, apical-basolateral polarity regulator, spe-39 homolog)
- WDTC1 (WD and tetratricopeptide repeats 1)
- ZNF783 (zinc finger protein 783)
- ZNF787 (zinc finger protein 787)
- ZNF79 (zinc finger protein 79)
- ZNHIT2 (zinc finger HIT-type containing 2)
- ZNHIT3 (zinc finger HIT-type containing 3)
- ZNHIT6 (zinc finger HIT-type containing 6)
- ZSCAN12 (zinc finger and SCAN domain containing 12)
